# Fmrp-Associated Mov10 Antagonizes Mirna-Mediated GSE50499 2

Organism: Homo sapiens
Source: Enrichr library RNAseq Automatic GEO Signatures Human
Set type: genes differentially expressed between conditions of a GEO RNA-seq study

Up-regulated or higher (250):
ABCF2 AC240274.1 ACTB ACTR3B ADI1 AGPAT3 AK4 ALG1 AMH AMOT APEX1 ARFGEF2 ARID1B ARL2BP ARPC4 ATAD3B ATP6V0A1 ATP6V0D1 ATP6V0E2 ATP6V1C1 ATP6V1G1 ATPAF1 ATXN7L3 BAP1 BRD4
BRI3BP BTBD6 C5orf22 CABLES1 CAP1 CCDC150P1 CDC25B CDCA5 CEACAMP10 CELF2 CERK CETN2 CHAF1B CHAMP1 CHM CHP1 CIZ1 CLN6 COMMD4 CPSF7 CSDE1 CSTB DCAF7 DDB1 DHCR24
DHX34 DHX37 DHX9 DNAJC11 DNAJC5 DPP9 DPYSL2 DPYSL5 DRP2 EDC4 EGR1 EI24 EIF4G2 EIF5A ELK1 EMC10 EME2 EPN1 F13B FAM168B FOSB FOXM1 FOXQ1 GADD45B GAS2L1
GID8 GLE1 GLTP GLYR1 GNA11 GNPDA1 GOLGA2P7 GPATCH4 GPRIN1 GRK6 GRWD1 H2AZ2 HDAC1 HDGF HIRA HMGN2 HNRNPM HOXA7 HOXA9 HSPA8 ICMT IDS IGF2BP1 IQCE IRAK1
ITFG2 ITPK1 KANK2 KANSL3 KHSRP KIF1C KIF3B KLRA1P KMT5A LDLRAP1 LMNB2 LMX1B LRRC47 MACROH2A1 MED29 MRPS7 MSN MT-ATP6 MT-ATP8 MT-CO2 MT-CYB MT-ND1 MT-ND2 MT-ND3 MT-ND5
MT-ND6 MTATP6P1 MTND2P28 MTSS2 MYBBP1A NABP2 NAP1L4 NAPRT NCOA5 NDUFB2 NEFL NELFCD NGRN NKIRAS2 NME1 NPIPB3 NRBP1 NSMF NT5C3B ODC1 OXCT1 P2RY11 PAGR1 PARP1 PAXX
PDPK1 PEBP1 PEX10 PFAS PIP4K2B PIP5K1C PITPNA PKD1L1 POFUT1 POLR1G POLR3H PPAN PPIL1 PPM1F PPP4R1 PRDX1 PRKAR1B PRKAR2A PRPF3 PRPF8 PSMD2 PSME3 RAB31 RAPGEF1 RBM19
RBM3 RBM38 RBM8A RCC1 RETREG2 RIMS4 RIOX1 RPSA RRP1B SACK1H SAMD4B SCAMP5 SEC61A2 SEPTIN2 SF3A1 SF3B3 SIVA1 SLC25A13 SLC27A4 SLC35B2 SLC35F6 SLC43A2 SLC46A1 SMARCC1 SMG6
SNAP29 SNX12 SNX15 SNX17 SPECC1L SPHK2 SPRING1 SRM STIMATE STK36 SZRD1 TATDN2 TBC1D13 TBC1D5 TCOF1 TEX261 TFDP1 TIMM10 TOMM40 TPH2 TPM3 TRMT61A TSPAN3 UBAP2L UBE2L3
UBE3C UBFD1 UBTF UBXN2B UHRF1 UNC119 URB2 UTP20 VMA12 VPS33A WASHC2A WASHC2C WDR1 WDR45B WDR77 WIZ WWP2 XPO5 XRCC6 YBX1 ZC3H7B ZDHHC12 ZDHHC16 ZNF503 ZNF512B

Down-regulated or lower (250):
H4C14, RBM33, GUSB, ZEB2, ASNS, ZFAND1, TNFRSF9, PKNOX2, ZIK1, MAGED4, ELK4, TRIM52, MELTF, GYPC, GALNT12, HSPB8, ZNF891, DENND2A, HSPA1B, THAP2, ITPR3, DNAJB1, ADGRB2, CDHR1, OLFM2,
MRC2, ZNF850, H2BC21, DCHS1, HTRA1, PPP1R3C, FNDC3B, RP1-152L7.5, RNF149, ACAD11, PER1, RP6-24A23.6, KLHL15, CACNA1G, ZNF266, HLA-B, GLUL, PGGHG, H2AC6, SULF1, SNAP25, IGFBP5, SLIT3, COG2, KCNAB2,
PLEKHH2, ZNF184, CREB3L2, SAT1, GDF7, TSC22D3, ZNF570, BCAM, SOX9, KLF9, CEBPG, FBXO48, CDKN1A, CCNB1IP1, BTG3, PURB, BTG2, ZNF738, ABL2, NID2, ZNF416, FUT1, STUM, SERP1, FCGRT,
LRRTM2, HERPUD1, IER3, C1GALT1C1, CREB5, CTH, SLC35G2, YPEL5, THSD4, GADD45A, ADAMTS1, CTD-2287O16.1, AGRN, SLFN5, MAGED2, DLL1, MCAM, SCG2, ZNF211, SCUBE3, NHSL2, BTN3A2, COL6A2, FBXW7, ZFP36L1,
ACSL4, CTD-3074O7.11, ERO1B, KAZALD1, HSPA6, DDIT4, HELZ2, MDFIC, TOB1, H2BC18, H2BC5, APLP2, ASIC1, WDFY1, PLXND1, PLAAT3, MANF, JUN, LAMB1, H2BC26, ZNF256, ARRDC3, CARS1, NSUN5P1, RMI2,
NUFIP2, PPL, ACHE, FNDC3A, H2BC15, RECK, BRD2, ZNF121, MOV10, RPS27L, IMPA1, OVOS2P, CREBRF, ARRDC4, EBF4, SHC2, ASCL1, PYGL, AHNAK, LAMP2, SUCLG2, ADAMTS2, ERN1, RASA4, NR1D1,
ZNF8, ERAP2, OBSCN, CDC42EP3, CSRNP1, EEF1A2, MSMO1, PLPPR3, PLK2, MYC, ZNF433, ITGA5, REL, CCNL1, QPRT, MICB, STON1, SLCO2A1, CDKL5, MDK, HSPB1, SHANK1, PRKCH, CCND1, NOTCH3,
CD24, PRSS12, H4C5, DYRK2, BASP1, LAMA1, LTBP4, CD302, H1-2, NPTX1, GDNF, FLNC, HMGCS1, GORAB, CCT6B, PPP1R15A, USH1C, HSPG2, TXNIP, COL5A1, IRS4, PAQR8, UBE2E3, EPHA6, QARS,
MBNL1, TSPAN7, ATF3, INHBE, SFTA3, EML2, CSRNP3, ADCYAP1R1, SLAIN1, CRABP2, SCRT1, INSIG1, TRIB3, KLF10, TSPYL2, PTP4A3, ZNF585A, ASS1, DDB2, MTMR6, H2AC19, ST3GAL1, LRRC8D, DEPP1, KIF1A,
MMP2, SHMT2, FYCO1, H1-0, HEG1, LAMC1, RRBP1, COL2A1, CYBRD1, EGFR, TSPAN18, ZNF467, MOXD1, ASMTL, MRPL36, HSPA1A, XBP1, EIF2AK3, KLHL24, RGS16, LRRC4B, CHAC1, C11orf96, RP11-1023L17.1, TMCO1

Study: GSE50499
